Perturb_10035_KD_PUM1_SRP013565
Homo sapiens, Harmonizome dataset PerturbAtlas Signatures of Differentially Expressed Genes for Gene Perturbations

KD perturbation targeting PUM1 in K562 cell line (Study accession: SRP013565) (PerturbAtlas)

Set type: gene perturbation
Association: gene-gene perturbation associations by differential expression of gene A following perturbation of gene B
Measurement: gene expression by RNA-seq

Increased expression (100):
- MASP2 (MBL associated serine protease 2)
- AP1G2 (adaptor related protein complex 1 subunit gamma 2)
- TMOD3 (tropomodulin 3)
- RBIS (ribosomal biogenesis factor)
- CLVS1 (clavesin 1)
- ASTN1 (astrotactin 1)
- GGCX (gamma-glutamyl carboxylase)
- PARD6G (par-6 family cell polarity regulator gamma)
- SLC24A1 (solute carrier family 24 member 1)
- USP34 (ubiquitin specific peptidase 34)
- CCNA2 (cyclin A2)
- NSD3 (nuclear receptor binding SET domain protein 3)
- PIK3CA (phosphatidylinositol-4,5-bisphosphate 3-kinase catalytic subunit alpha)
- CLCC1 (chloride channel CLIC like 1)
- KIF2A (kinesin family member 2A)
- THUMPD1 (THUMP domain 1 NAT10 acetyltransferase adaptor)
- MRNIP (MRN complex interacting protein)
- EXOSC9 (exosome component 9)
- SH3BP5 (SH3 domain binding protein 5)
- NIT2 (nitrilase family member 2)
- TCP11L1 (t-complex 11 like 1)
- MTMR7 (myotubularin related protein 7)
- ZMYM1 (zinc finger MYM-type containing 1)
- RAB31 (RAB31, member RAS oncogene family)
- PMPCB (peptidase, mitochondrial processing subunit beta)
- CDCP1 (CUB domain containing protein 1)
- ERCC1 (ERCC excision repair 1, endonuclease non-catalytic subunit)
- CAPN2 (calpain 2)
- IMMP1L (inner mitochondrial membrane peptidase subunit 1)
- PEX1 (peroxisomal biogenesis factor 1)
- EIF2B1 (eukaryotic translation initiation factor 2B subunit alpha)
- FAM168A (family with sequence similarity 168 member A)
- BEST1 (bestrophin 1)
- CCNI2 (cyclin I family member 2)
- EPB41L4A (erythrocyte membrane protein band 4.1 like 4A)
- FMNL2 (formin like 2)
- FRYL (FRY like transcription coactivator)
- ACO2 (aconitase 2)
- POLH (DNA polymerase eta)
- STK17A (serine/threonine kinase 17a)
- EML5 (EMAP like 5)
- SIRAL1 (SIR2 antiphage like 1)
- RBPMS (RNA binding protein, mRNA processing factor)
- GYG1 (glycogenin 1)
- IMPDH2 (inosine monophosphate dehydrogenase 2)
- RAF1 (Raf-1 proto-oncogene, serine/threonine kinase)
- LAPTM5 (lysosomal protein transmembrane 5)
- IDI2 (isopentenyl-diphosphate delta isomerase 2)
- SLC25A4 (solute carrier family 25 member 4)
- ICMT (isoprenylcysteine carboxyl methyltransferase)
- MCF2L2 (MCF.2 cell line derived transforming sequence-like 2)
- ZSWIM8 (zinc finger SWIM-type containing 8)
- TMEM50B (transmembrane protein 50B)
- DDIT3 (DNA damage inducible transcript 3)
- PEX10 (peroxisomal biogenesis factor 10)
- ZNF263 (zinc finger protein 263)
- PAQR3 (progestin and adipoQ receptor family member 3)
- CNOT1 (CCR4-NOT transcription complex subunit 1)
- PKD2L2 (polycystin 2 like 2, transient receptor potential cation channel)
- WNT2B (Wnt family member 2B)
- LYSMD4 (LysM domain containing 4)
- CEP290 (centrosomal protein 290)
- FBXL3 (F-box and leucine rich repeat protein 3)
- ATXN2 (ataxin 2)
- HNRNPU (heterogeneous nuclear ribonucleoprotein U)
- PLPP5 (phospholipid phosphatase 5)
- THUMPD3 (THUMP domain 3 tRNA guanosine methyltransferase)
- ZCWPW1 (zinc finger CW-type and PWWP domain containing 1)
- PRG4 (proteoglycan 4)
- BAG2 (BAG cochaperone 2)
- DIPK1B (divergent protein kinase domain 1B)
- TYMS (thymidylate synthetase)
- NRG4 (neuregulin 4)
- ABI1 (abl interactor 1)
- TMEM263 (transmembrane protein 263)
- GLT8D1 (glycosyltransferase 8 domain containing 1)
- GPLD1 (glycosylphosphatidylinositol specific phospholipase D1)
- ZNF235 (zinc finger protein 235)
- C6orf120 (chromosome 6 open reading frame 120)
- PPP4R3A (protein phosphatase 4 regulatory subunit 3A)
- RNF169 (ring finger protein 169)
- RNF39 (ring finger protein 39)
- PCF11 (PCF11 cleavage and polyadenylation factor subunit)
- NFE2L3 (NFE2 like bZIP transcription factor 3)
- PPID (peptidylprolyl isomerase D)
- LGALS8 (galectin 8)
- CENPU (centromere protein U)
- AKTIP (AKT interacting protein)
- SLC2A12 (solute carrier family 2 member 12)
- HBP1 (HMG-box transcription factor 1)
- NEMF (nuclear export mediator factor)
- SLC4A4 (solute carrier family 4 member 4)
- PRICKLE3 (prickle planar cell polarity protein 3)
- PP2D1 (protein phosphatase 2C like domain containing 1)
- NUDT6 (nudix hydrolase 6)
- LONP2 (lon peptidase 2, peroxisomal)
- NDUFS7 (NADH:ubiquinone oxidoreductase core subunit S7)
- GP1BA (glycoprotein Ib platelet subunit alpha)
- PPP1R13B (protein phosphatase 1 regulatory subunit 13B)
- RGS17 (regulator of G protein signaling 17)

Decreased expression (100):
- C9orf43 (chromosome 9 open reading frame 43)
- COQ5 (coenzyme Q5, methyltransferase)
- PLEKHJ1 (pleckstrin homology domain containing J1)
- DCAF6 (DDB1 and CUL4 associated factor 6)
- H4C9 (H4 clustered histone 9)
- MVK (mevalonate kinase)
- SMARCB1 (SWI/SNF related BAF chromatin remodeling complex subunit B1)
- MROH5 (maestro heat like repeat family member 5 (gene/pseudogene))
- PRR19 (proline rich 19)
- MAPKAPK3 (MAPK activated protein kinase 3)
- HIF1A (hypoxia inducible factor 1 subunit alpha)
- CASKIN1 (CASK interacting protein 1)
- OR51B6 (olfactory receptor family 51 subfamily B member 6)
- CCDC18 (coiled-coil domain containing 18)
- C1orf226 (chromosome 1 open reading frame 226)
- CDC42SE1 (CDC42 small effector 1)
- RPS28 (ribosomal protein S28)
- TCP1 (t-complex 1)
- RAPSN (receptor associated protein of the synapse)
- UQCC3 (ubiquinol-cytochrome c reductase complex assembly factor 3)
- ATG9B (autophagy related 9B)
- RRP7A (ribosomal RNA processing 7 homolog A)
- ABHD16B (abhydrolase domain containing 16B)
- H1-2 (H1.2 linker histone, cluster member)
- HOOK2 (hook microtubule tethering protein 2)
- RANBP1 (RAN binding protein 1)
- IFT80 (intraflagellar transport 80)
- SAMD11 (sterile alpha motif domain containing 11)
- SRPK3 (SRSF protein kinase 3)
- KCP (kielin cysteine rich BMP regulator)
- DNASE1 (deoxyribonuclease 1)
- UFSP2 (UFM1 specific peptidase 2)
- ICAM3 (intercellular adhesion molecule 3)
- YBX1 (Y-box binding protein 1)
- HCFC1R1 (host cell factor C1 regulator 1)
- SHLD2 (shieldin complex subunit 2)
- ENO3 (enolase 3)
- CENPN (centromere protein N)
- BCAN (brevican)
- KRT17 (keratin 17)
- MFSD12 (major facilitator superfamily domain containing 12)
- ACTMAP (actin maturation protease)
- SYVN1 (synoviolin 1)
- TWNK (twinkle mtDNA helicase)
- LAMA5 (laminin subunit alpha 5)
- NSA2 (NSA2 ribosome biogenesis factor)
- TEAD1 (TEA domain transcription factor 1)
- ASB6 (ankyrin repeat and SOCS box containing 6)
- CENPO (centromere protein O)
- MARCHF1 (membrane associated ring-CH-type finger 1)
- ABCC11 (ATP binding cassette subfamily C member 11)
- ERBB2 (erb-b2 receptor tyrosine kinase 2)
- UBXN11 (UBX domain protein 11)
- MATN1 (matrilin 1)
- CSKMT (citrate synthase lysine methyltransferase)
- LRTOMT (leucine rich transmembrane and O-methyltransferase domain containing)
- EML2 (EMAP like 2)
- RBM7 (RNA binding motif protein 7)
- HIF1AN (hypoxia inducible factor 1 subunit alpha inhibitor)
- UCHL5 (ubiquitin C-terminal hydrolase L5)
- SSR4 (signal sequence receptor subunit 4)
- ACAP3 (ArfGAP with coiled-coil, ankyrin repeat and PH domains 3)
- PHKG2 (phosphorylase kinase catalytic subunit gamma 2)
- MRPS12 (mitochondrial ribosomal protein S12)
- ODAD3 (outer dynein arm docking complex subunit 3)
- OR51M1 (olfactory receptor family 51 subfamily M member 1)
- FADS1 (fatty acid desaturase 1)
- CNOT2 (CCR4-NOT transcription complex subunit 2)
- GAPDH (glyceraldehyde-3-phosphate dehydrogenase)
- KIF5A (kinesin family member 5A)
- CDHR5 (cadherin related family member 5)
- TMCO1 (transmembrane and coiled-coil domains 1)
- FAM120AOS (family with sequence similarity 120 member A opposite strand)
- F8 (coagulation factor VIII)
- SMPD4 (sphingomyelin phosphodiesterase 4)
- CFAP73 (cilia and flagella associated protein 73)
- NPRL3 (NPR3 like, GATOR1 complex subunit)
- APC2 (APC regulator of Wnt signaling pathway 2)
- SAR1B (secretion associated Ras related GTPase 1B)
- KMO (kynurenine 3-monooxygenase)
- SMARCD3 (SWI/SNF related BAF chromatin remodeling complex subunit D3)
- THAP6 (THAP domain containing 6)
- DHX8 (DEAH-box helicase 8)
- RBM27 (RNA binding motif protein 27)
- GPANK1 (G-patch domain and ankyrin repeats 1)
- PEX14 (peroxisomal biogenesis factor 14)
- PIH1D1 (PIH1 domain containing 1)
- UQCC2 (ubiquinol-cytochrome c reductase complex assembly factor 2)
- C10orf95 (chromosome 10 open reading frame 95)
- MAP7D1 (MAP7 domain containing 1)
- ZEB1 (zinc finger E-box binding homeobox 1)
- GPN3 (GPN-loop GTPase 3)
- IKBKG (inhibitor of nuclear factor kappa B kinase regulatory subunit gamma)
- TXNRD2 (thioredoxin reductase 2)
- IK (IK cytokine)
- HMGA1 (high mobility group AT-hook 1)
- SWI5 (SWI5 homologous recombination repair protein)
- RETREG3 (reticulophagy regulator family member 3)
- RDH13 (retinol dehydrogenase 13)
- PNCK (pregnancy up-regulated nonubiquitous CaM kinase)
